CRCGN017_MCF10A.TP53.M_24H:K11
Homo sapiens, Harmonizome dataset Carcinogenome Chemical Perturbation Carcinogenicity Signatures

wortmannin 3.33 um perturbation at 24 h in MCF10A.TP53.M (Carcinogenome)

Set type: small molecule perturbation
Association: gene-small molecule perturbation associations by differential expression of gene following small molecule perturbation
Measurement: gene expression by L1000 assay

Increased expression (287):
DYRK3, RELB, CDC45, MAMLD1, ZMIZ1, PFKL, CXCL2, SMIM40, PWP2, JAG2, TRAPPC10, GRB7, SYNGR4, CIC, SMG9, SPAG4, CPNE7, WDR7, PACS2, SCCPDH, NOTCH1, MYL9, DPEP1, TNIP1, ZNF232,
FBXL6, VAC14, TBC1D17, NUAK2, SUPV3L1, LOC102723996, ACVRL1, APOL3, SLC13A2, MED9, KCNK12, GATD3, DGCR8, DOK3, MAP3K11, ZNF667, THBS3, SLC25A28, CHN1, SNCA, CDK3, TIMP2, CRELD2, STARD5, TIMM22,
HYOU1, KEL, WNT1, PLA2G4A, LGALS4, PODXL2, ZNF180, FKRP, RPAP2, ATOH1, RAB40C, RAB21, ZNF250, HECTD3, RENBP, ZNF839, ZNF692, POLD1, HSF1, TRIM46, DENND1B, TIMM50, E2F1, PPP1R14D, CYP26A1,
PCDHGA5, MMP12, RAI14, KDM8, ECEL1, IFNAR1, CPSF7, IL1B, PLXNB2, H2AP, DOC2B, EXOSC5, MUC2, TDRD12, PPP1R13L, PCNT, BAMBI, PIGQ, FUT1, IRF3, RIPK1, DNMT3A, DUSP21, EGF, ARSA,
CDX1, IRF2BP1, SPIB, FTCD, ARHGAP33, IRF9, ARHGAP8, LRRK1, ALG12, PSMB10, HELLS, LMF2, CXCL3, ZFYVE26, CDHR5, BCAM, THOP1, EXO1, UBE2J1, IFNGR2, CLEC5A, GSPT2, DRAM1, MMP17, FHIP2B,
IRF1, GUCY1A1, UBQLN2, TRABD, HOXD3, GUCY2D, SLC7A4, RFNG, DIPK1A, NFKB1, PIK3R2, DNAH2, TAF6L, FOXC2, GNG4, ZNF112, CHKB, CHAF1A, HAAO, XDH, SH3BP1, CDT1, IL15RA, PALM, VIL1,
SBF1, RBM41, HOXB1, HGS, SSTR2, DOT1L, ZKSCAN4, PPOX, SOX18, SLC6A12, TMPRSS6, IVNS1ABP, FKBP8, EPHB1, ITFG1, NGF, CRTAC1, ADM2, LFNG, CCNE2, GUSB, VEGFB, EEF2KMT, ATP2A3, CAMK1D,
P2RY4, AP4M1, JADE3, CPA2, ACAA1, CD180, RASL10A, OVOL3, MAPK11, CLPTM1, GABRG3, APBA3, ABL2, URB1, RAD54L, VDR, GPR161, CA7, NHEJ1, CISH, ARHGEF1, ELAC1, PCDHA9, MCM5, SLC6A13,
TPSG1, OPN1MW3, ACTL7B, RHD, MICAL3, ETV7, RBM8A, RAB43, TBCEL, SF3A3, BMX, CLEC16A, INA, GRN, RCL1, PPP6R2, RHCE, FFAR3, EFR3B, SEMA5A, ARL4C, LOXL2, TP73, MEGF6, LIMD2,
TRPC7, FANCA, PLD3, ARHGEF16, KLF1, GPR50, SLC25A1, MOB3B, TBC1D31, RSPH6A, EPS8L3, ZNF548, TRMT2A, TREH, RHAG, NCF1, PMFBP1, BRCA1, PLXNB1, MAPK7, CX3CL1, LRRC3, SARM1, GPA33, PAQR4,
GJA9, SMARCB1, CSPP1, ZFP2, EIF3CL, IPO13, TMEM259, AMELX, TNFRSF25, FRMPD1, PWWP3A, TERT, CNOT3, P2RX6, BCL3, NTN3, OSBP2, PPP2R3B, PRKD2, NHERF4, GNRH2, NFATC2IP, TMEM176A, TNFRSF11A, ADAMTS13,
ZBTB48, LIMK2, SCIN, TCF3, PCSK7, CLIC2, CLCNKB, UCMA, ZFP36L2, POU3F3, GPR137, XRCC1

Decreased expression (157):
LDHD, CDK7, CHIC2, CLPX, CDC20, ENOPH1, CCNB2, UQCR10, RPA3, DHX29, CYCS, ANXA2, CGRRF1, GTF2A2, SLC35B1, MNAT1, ECD, PCCB, KIF20A, ZNHIT3, COPS4, DDIT4, KIF14, TMEM126B, NDUFS4,
RPL39L, PSMB8, PCDHB16, LBR, INPP1, MRPL12, ANKRD10, FIP1L1, COXFA4, PARL, HIGD1A, SACM1L, FAM131A, AARS1, UBE2K, RBM7, CCNA2, PSMA4, ANXA7, ARFIP2, SAR1B, PSRC1, DLGAP5, SRFBP1, MFN1,
ITCH, RAB5IF, BHLHE40, DNAJC15, KDM3A, NDUFA8, BAG2, MRPS22, PSMD2, NLRP2B, RPL26L1, COQ2, DENR, MKRN2, ALG6, PRPF18, TARS1, AIMP2, PELO, PGM1, NPR2, NDUFS1, ARPC5L, PSMC6, ACTR6,
PCNP, GOLT1B, RHOT1, GLRX, TXNDC9, ADI1, MED21, CLTC, MED4, MSL2, SDHB, PTS, CTR9, MRPL42, UQCRFS1, CPVL, DNM1L, COX7B, PCBD1, TEFM, SRPRB, ITGAE, CAPZA2, PHGDH, SLC19A2,
CKAP5, NDUFV2, SLC35F2, TRIAP1, OXSM, ATP5F1A, PPIC, VDAC3, ANO10, SESN1, ASNS, HADHB, VAMP7, PPARG, PCMT1, UBP1, CBR3, DUSP14, CMC2, DIABLO, MRPL58, ANKRD17, ANXA5, GOLGA7, BMPR1A,
ARPC5, ZMYM2, ISOC1, SKP1, ADNP, BZW1, RAB11A, TMED10, ASCC1, NDUFAF1, PUM2, NCOA6, MDH1, PPP1R2, PFDN2, NDUFB3, PSMB3, MRPL49, MRPL35, CST3, UBL5, GTF2E2, INSIG1, TMED1, RTCB,
KIN, KRT10, BLTP3B, COPS5, TOP2B, GCSH, COMMD10
